Gene list: CRCGN017_MCF10A.WT.HP_24H:C21
Species: Homo sapiens
Database: Harmonizome dataset Carcinogenome Chemical Perturbation Carcinogenicity Signatures
Description: mitoxantrone 1.11 um perturbation at 24 h in MCF10A.WT.HP (Carcinogenome)
Set type: small molecule perturbation
Association: gene-small molecule perturbation associations by differential expression of gene following small molecule perturbation
Measurement: gene expression by L1000 assay

Increased expression (1000):
FHL2, MCOLN1, CDPF1, LRP10, DUSP14, PRAF2, WFS1, FDXR, SKIC2, FOXO4, LRPAP1, PLA2G15, PTGS2, MYLK, DNAJB2, DDB2, CCDC92, TERF2IP, GPC1, DYRK3, RAB11FIP2, WIF1, BLCAP, TMEM59, IL1B,
TMUB2, GDI1, EFNB1, TUBG2, NISCH, EXOC3, ELAVL3, PHLDA3, TUFT1, KCTD17, CRELD1, DRAP1, ZNF79, POMGNT1, PDGFA, SRP14, ADAMTSL2, SPSB3, PPP2R5B, PIGV, POLD4, SLC12A4, SLC2A6, IP6K2, COL7A1,
ANKRA2, TUT1, PRKCQ, MVP, ZNF446, HERC6, TINF2, EVC, PGPEP1, RGS2, P4HA2, GAA, TNFAIP1, SESN1, HSD17B14, TMEM50A, BECN1, RBKS, APOL2, NGB, HMGCL, GABARAPL1, STXBP2, CALCOCO1, UBE2L6,
TBX4, CTSF, CTSA, MXD4, REEP2, DDRGK1, STAT1, ATG4B, DKK3, TBX3, FUT5, FNDC4, SLC35A3, MSI1, KIAA1614, DYRK1B, PLCH2, AMN, CYP17A1, MYL5, BNC1, TMEM40, PCDHA10, CYP11B2, VEGFC,
PAOX, PIK3IP1, VPS11, OXCT2, HOXB13, FAT1, TXLNA, SCAND1, CADM1, CNPY4, CATSPERH, TP53I3, SNRNP35, PTP4A3, PICK1, ATP6AP1, FAM3A, COL4A1, VPS9D1, SLCO3A1, EPHA2, ADGRF1, LZTR1, DOHH, YPEL5,
SUGCT, MMP24OS, OR10H1, ALX3, CLSTN3, IL22RA1, COG4, BSDC1, ADRA2C, ING4, CTF1, POMT2, H2AC6, H2BC12, FHIP2B, OPTN, ABCG1, MPPED1, SPATA20, PLK3, APBB1, GNAI1, KCND1, VPS39, ZNF415,
KDM6B, EMC7, SMIM10L1, SLC50A1, ZNF671, PHF21A, PARP12, ARSA, NEU2, TRNAU1AP, RAP1GAP, HLA-G, ATOSB, SHFL, CHIC2, SFXN3, DERA, HLA-A, AEN, CEMIP2, NR5A1, PORCN, MUL1, CLBA1, KRTAP5-3,
DBH, WNT11, CYP21A2, RNPEPL1, SSTR3, MAF, ETV7, PSKH1, ZBTB22, UPK3A, CYTH2, WHRN, TSHZ2, DHRS1, SGSH, GNA15, IFI6, ROBO4, GSTA3, ZNF688, PFKFB4, CHMP5, CHRNA2, TH, SQSTM1,
RNF25, OPRD1, HUNK, LTA, SIN3B, FBXO2, SAMD9, MICALL1, ROM1, IL18BP, CDH22, DMPK, ABCA7, RCE1, RABGGTA, GTF2B, IP6K1, SH3BP5, UBTD1, DNASE1L1, EFCAB6, SLC12A6, DDX60, TRPV5, SNCG,
TEC, KRT3, WDR44, PERP, GALT, ISG15, RELB, CHKB, COL4A5, TRAFD1, CYB5R3, CRX, OR3A3, PAEP, MAEA, IDUA, STXBP1, ASIC4, NCF2, TACR2, PRKRIP1, KLHL21, PRAMEF12, PIGG, PPCS,
SFRP5, PLXNA1, WNT7A, REM1, LIM2, TLE6, CAB39L, ZNF358, CYB5R1, ULK1, PIWIL2, DNAH2, HHAT, TK2, ZBP1, TTC12, TIMP2, DENND2D, ARID5A, ZNF212, KRT34, INPP1, KRT16, DKKL1, MZF1,
TMEM80, SIL1, TBX21, KRT31, SLC26A1, BDKRB2, PDK2, A4GALT, GSTZ1, HTR6, WHR1, TP53TG5, SLC38A7, ZC3H12A, ATMIN, IRGQ, MOGAT3, IQSEC3, FURIN, EIF4A2, PTCH2, PLEKHM2, LOC127933115, RHBDD3, HLA-B,
LIMK2, PNMA3, ABHD8, NDOR1, ADGRD2, TMEM132A, SDC3, ADRA2B, KRT32, EXTL1, CST8, ZC2HC1C, BEST1, FGF3, FASLG, GPATCH3, RBCK1, NAGK, HMX1, GOLGA8A, ENTPD2, SAMD14, DALRD3, ZNF821, SDK2,
IQSEC2, AGRP, SLC9A1, TTBK2, FAM90A1, SSTR5, LMF1, STAMBP, AP5Z1, TIGAR, HERC3, CDIP1, GP9, RBP3, VSX1, FOLH1, NUCB2, MYO16, HOXD9, PXDC1, ECH1, HTR1F, TBKBP1, CDK20, GSTT4,
HECTD3, DDX27, HLA-C, IRF9, HAND2, KIF26B, DENND5B, CPT2, ZMAT5, PMP22, MTMR10, ARL4D, CLCA2, PLA2G4C, MYL10, PSG2, ATP5PB, EBI3, DHX58, SYNC, AGBL5, H2AC19, DELE1, CMTR1, UBQLN2,
GJB5, CYTH1, PRR16, CCPG1, BEGAIN, FKBP6, ALS2CL, LINC02210-CRHR1, CORT, ZNF536, EFCC1, NALF1, NRIP1, EEF1AKMT4-ECE2, CD2BP2, DNAH17, NAGLU, LMX1B, SLC29A3, H2BC21, CES2, ULBP1, CPLX3, MRC2, PKD1,
PLEKHO2, ANO2, PLA2G6, CCR9, POMT1, CYP11A1, ATPAF2, ASB1, HPCAL4, KCNMA1, PKP1, CST5, GGA1, SNPH, EPB41L4B, GPR45, ZNF506, KRT83, ACAD10, THAP3, APH1B, PHOX2A, CDKN2B, ULK2, FAAP20,
DUSP10, CCDC186, PTPN1, ABHD14A, SNX11, ZNF112, FGF12, THSD1, CYP11B1, ITGAV, IST1, S100A13, PSG9, GJC2, PROP1, NLRX1, HRH2, TCF15, CLTCL1, RGPD1, CCNL2, FAM50A, MAPK8IP1, AAR2, LOC114841035,
ZSWIM8, DEFB126, SARM1, SLC1A7, OSBPL2, KRT33A, ONECUT1, MORN1, TBC1D19, IQCC, KRT17, FOSL2, MOXD1, SYT12, ARFRP1, PRKCZ, IRS1, KCTD2, POLL, FBXL8, TNFRSF13B, DCAF8, RPRM, CSRNP2, RABEP2,
LYRM9, KLHL24, IER5, TMEM265, IGF1R, PPIL6, MMP27, FAM50B, PLXNB3, KLHDC2, SLC1A2, CBY1, CLIP4, ACYP2, KLK1, INKA2, OTOR, EHD2, PCBP3, PDIA2, MRM1, NOTCH1, IZUMO4, SHARPIN, MEGF8,
HR, CEP104, PIP5K1C, FGF20, TMEM134, MYO5A, ACOT8, CHRFAM7A, CNKSR1, TMEM127, RALGDS, KIFC3, N4BP3, KRT6A, KRT24, UBXN6, NECTIN2, PEX14, BICDL1, ABCC1, ABCD1, ZCWPW1, MYL6, BMP1, TPSD1,
GPR87, ACVR2A, CCL3L3, STK10, PTGIR, IL25, CLCN7, G6PC2, TECPR2, PIGT, CYP1A2, RNASE12, CDIPT, NACAD, RRAS, GPR162, RALYL, APBA2, MAGEL2, STX4, ZFTRAF1, SMPD1, H2AB2, SEC14L2, KHDRBS2,
FSTL4, FIS1, TMSB4Y, SLC2A1, SRD5A2, ETV5, MAVS, PSPN, CEND1, GRN, HLA-F, VRTN, CPLANE2, YIPF4, NME3, KPTN, TNFRSF10C, CARD9, NCDN, QRICH1, SLC6A2, FOLR3, AAMDC, TMEM242, BCAS2,
UPK3B, IL21, MX1, E4F1, PHKG2, LMTK1, SPAG6, PCDHGA9, HSD3B2, INHA, CHRNA10, KRTAP1-1, EDA2R, GOLGA8F, ST8SIA5, NSG1, AIRIM, PGM5, KCNJ5, PRKACG, SARAF, GTF2IRD2B, DUSP4, HGSNAT, PARP3,
LFNG, PINK1, GPR132, CRYGB, OPRK1, DLX6, PRKAB2, TFEB, IGFALS, KIF3B, PRSS50, GPR176, GRK1, ZMAT3, PCDH1, DENND2A, TFE3, SEPHS2, RNF170, DOC2B, HOXC13, OR7A17, KCND3, NCAM2, KIAA0319,
IDS, MMP17, YIPF1, SEMA3C, CMKLR1, KIF17, CYP2W1, BBC3, ITM2B, SLC6A11, TSR2, MAGEA9B, TBC1D17, TRIM8, MC2R, BCAS4, SEMA6C, TMPRSS5, B4GALT2, MRNIP, CCT6B, TAFAZZIN, CHRNG, TNF, FUZ,
ZNF606, MNMIP1, ARPIN-AP3S2, CHRNE, LPCAT3, CPTP, ABCC10, TRIM45, ARPC2, FARP2, VPS16, TMEM94, MNT, ERCC5, CACNA1C, ADAMTS13, DGKG, ARVCF, CST2, WDR25, ARAP1, APOL1, HECTD4, RWDD2A, PACS1,
FBLN2, KIF3C, THBS3, VPS35L, FAM110D, NEK11, IL2RB, RNLS, CHRD, KIZ, LAMB3, STX12, PSG6, ARFGAP3, TSPAN6, RETREG2, NFS1, RRAGC, ZNF646, SLC10A3, CDK5RAP3, CELA2B, FAM131A, GAS6, SLC7A4,
ADGRE5, OSTM1, PGK2, TKFC, SUPT7L, NCR2, CHST12, LMAN1L, MAPRE3, CCL27, CCDC40, RNF122, SERF1A, MEGF6, EPS8L2, TNFSF12, UCN, PANK2, PCDHA3, HIF1AN, AOAH, SLC9A8, BAHD1, PYGO1, PIGQ,
LRRC32, MFGE8, SYP, HMBOX1, TRIM29, ACTL7B, VAX2, EHD1, GBA1, SLC25A17, TNIP1, CLTB, SMIM29, CHMP4B, POU2F2, PRX, OR1F1, IRF6, HBB, SYNPO, EIF3L, SEC31B, MINDY3, VPS37C, NHLRC1,
DZANK1, TRIM22, ATF3, TPST2, NCOR2, LOC124906741, PSG5, SPTBN4, TSNAXIP1, SPRR1B, PDCD1LG2, AVPR1B, ESS2, BTRC, SLC49A3, HCFC2, OR1E2, LIN37, NPFFR1, PTDSS2, TMEM59L, AKAP3, OSGIN1, GK2, RAB11FIP5,
DNAAF11, AKAP8L, INSL6, SMAD3, UPK1B, PFDN4, FKBP1B, LYPD3, SEMA6B, DHRS12, GPR137, NPHP4, HTR5A, OTULINL, RNF44, KISS1, INSIG2, NECAP2, TRIB1, KRT6B, CCNJL, PSG7, CDK5R2, SH3PXD2A, PKDREJ,
TAAR5, ZC4H2, CORO7-PAM16, GPR32, PACSIN3, NFATC2IP, NXPH3, ZNF660-ZNF197, ZNF768, TAAR2, PLCB2, LIMD2, IFT140, FBXL18, NUDT18, SYNRG, MOSPD1, GCHFR, SCRN3, ORAI3, PI4K2A, GABARAPL2, MCF2, INO80B, ADAM30,
RGS6, IL10, LIMS2, GJD2, CSDC2, MAPK8IP3, NEUROG3, HBEGF, FGF6, RB1CC1, MINK1, OCEL1, TULP1, SYN3, HSD17B1, TNFSF9, OVCA2, SOX15, GRM4, ARSD, GNAT1, NENF, INPP5K, MACO1, STN1,
ULBP2, GFER, ABCB9, SLC22A1, GPR153, CCDC90B, P2RX2, TAOK2, SP100, C1QTNF1, CCKAR, ST7L, POU6F1, CACFD1, ALG12, SPI1, ZNF444, HOXA4, MAPK8IP2, STK25, INO80D, IHH, PEX16, WBP4, PLXNA3,
ABHD6, TMBIM1, NAA60, PRLH, PRSS53, GIPR, ZKSCAN7, HSFX2, TM2D1, IL22, CRYBB3, CD83, CHGB, TP53AIP1, NRIP2, LOC124906280, WRNIP1, DDO, AMIGO2, AGAP2, COLQ, OTUB2, RUSC2, ADGRB1, ZFR2,
FBXO7, ARMH3, KCNJ14, AGR2, KATNIP, SHC2, FOXP3, FGR, KANK3, PTPN6, PAFAH2, FAM110A, ADAMTS7, NIPAL3, CYP2A13, SNAPC2, CNPPD1, KRT33B, SIK2, GPR161, SNX15, PTPRU, ERMAP, WDTC1, KCNA5,
FAM131B, ABCC5, ZNF14, NOP10, PLEK2, NFE2L1, SLC2A9, FYN, BRD9, OPRL1, ZER1, DIPK2B, AIPL1, DNAH9, TMEM184B, STARD3, TNS4, JUP, OAS2, GOLGB1, ITPKC, FLRT1, TTC21B, NTAN1, ADAMTS8,
TCTN1, COL17A1, CACNG2, GCM1, CEL, RASL11B, PI3, IFNW1, GPR25, MAN1B1, DNAI4, CCDC33, ADAM20, KCNK3, BABAM2, FAIM2, ESR2, OXT, GMEB2, TSGA10, MYOG, PLEKHF1, BRINP2, MUC13, APOL5,
ENTHD1, FBXW10B, AVPR2, AKAP4, GGTLC1, IFI35, TRIOBP, VCY1B, AGER, PTCRA, SPATA2L, JHY, PSG4, SLC44A4, OR12D3, DUSP8, KIRREL1, WNT5B, CYP24A1, UPK2, COL9A2, UBXN7, HSF2BP, POFUT2, TRIM62

Decreased expression (715):
UBE2C, CDC20, KIF14, CDK1, KIF20A, POLE2, CCNB2, CCNA2, ASPM, EZH2, TOP2A, KIF4A, LBR, STMN1, TTK, MAD2L1, GINS2, PSMG1, BIRC5, CDC45, KIF15, TMEM109, DLGAP5, PSRC1, KIF11,
DCK, HMMR, PARP1, MCM3, CEP55, HJURP, AURKA, NCAPG2, NEK2, PLK1, NCAPH, EXO1, PBK, CDK4, LMNB1, PRC1, MCM10, DEPDC1, NUP85, CDC6, TK1, SUV39H1, DDIT4, ASF1B, TPX2,
CDCA8, DBF4, FABP5, SPC25, CENPA, RACGAP1, MYBL2, CDKN3, SPAG5, FANCI, FOXM1, HMGB2, TRIP13, ENOPH1, CENPU, PIMREG, RPIA, FBXO5, CCNB1, C1QBP, NUSAP1, NUP205, VRK1, KIF23, SLC5A6,
MELK, TCERG1, CHEK1, PDSS1, TROAP, DTL, KIF18A, MKI67, NDC1, PTTG1, RFC3, UBR7, TMPO, ECT2, CKS1B, ERCC6L, MCM6, CENPE, OIP5, DONSON, SHCBP1, LSM6, NDC80, MTHFD1, CDCA3,
TRAP1, NT5DC2, PHGDH, KIF18B, SKA1, BZW2, PARP2, TIPIN, PARPBP, HADH, MIS18A, CDCA4, SMC4, HSPD1, RRM2, POLR2I, MTHFD2, GINS1, ZWINT, CENPN, CHAF1B, SNRPA, YKT6, MCM5, ZWILCH,
PAXIP1, BORA, NEIL3, CDT1, PLK4, NCAPG, NCAPD2, SPDL1, TDP1, HMG20B, POLA2, UCHL5, TACC3, NAT10, CDK2, HEATR1, USP1, DNMT1, LSM2, FIRRM, EXOSC8, MSN, PTGES3, DNAJC9, GPHN,
UBE2S, ATAD2, IARS1, ANKRD10, PCLAF, SLC25A40, FBL, RFC4, ABCE1, HNRNPA2B1, FEN1, CDC25B, POLK, CKS2, MCM4, CRTAP, MCM7, PFN1, ECD, NOLC1, PCBD1, CHEK2, CENPM, ACOD1, RFC2,
ANP32E, KPNA2, BRCA1, CENPF, STIL, ANP32B, ANAPC1, HACD3, CDC25C, GCSH, AKT1, TUBGCP4, H2AZ1, LSM5, GINS3, POLD1, RRM1, IPO7, GTSE1, PRKDC, THAP11, PSIP1, UTP20, CETN3, SEPHS1,
DHFR, MED28, IPO4, POLA1, CUTC, DTYMK, AURKB, GMPS, SNRPD2, PUS1, RUVBL2, MRPL11, DSCC1, HNRNPF, ELAVL1, ORC6, H2AX, CBR3, PAFAH1B3, ELOVL6, MRPS2, EPB41L2, DEK, GPSM2, TFDP1,
PFAS, CASP8AP2, E2F8, HMGB1, AARS1, TP53, DLAT, BLM, RFC5, AHSA1, TMEM38B, IMPDH1, SAE1, CLN6, SAP30, PYCR1, TKT, TRMT5, CREG1, MTERF3, SUPT16H, RAD51AP1, ZNF146, CCNC, CYCS,
WDHD1, PLSCR1, TIMM9, CENPI, DNM1L, COQ2, UXT, CD320, NAA15, PGRMC1, RMI1, TP53RK, NUP43, BUB1, KIFC1, EMC8, EPRS1, AP1AR, NUP93, MCUR1, PPIH, GPD1L, HAT1, PRPF8, RBMX,
AXIN1, NMD3, ERO1A, TMEM243, NCAPD3, MAK16, ARHGAP19, WDR12, ERH, MAPKAPK3, SLC35F2, HAUS4, PMS1, CYREN, DNA2, EXOSC9, FAM216A, PTMA, RPL39L, HDAC2, CENPX, ADISSP, SSRP1, CCNB1IP1, RAB33B,
SRMS, NEMP1, SLIRP, ITGAE, CCT5, SRSF2, LTF, CKAP5, ZDHHC6, COASY, TLCD3A, GLRX5, POLE, TRIM28, CD81, PUF60, APPL1, ARHGAP11A, YEATS4, PSMD14, HMGN1, MPZL1, VTI1B, PAICS, DDX39A,
MYC, BARD1, MRPL12, NETO2, SDHB, RBM28, PUS7, CUL1, INSIG1, INPP4B, TBC1D10C, TSEN2, GSR, MAP4K4, WDR43, RBM14-RBM4, SNRPF, RPN1, LOXL1, GEMIN4, CHRNA5, PGM1, ANAPC10, ITGB3BP, CDK5RAP2,
PUS7L, GALNT12, CRLF3, HNRNPD, PGAM4, KNTC1, PDS5A, NAE1, TOP2B, CAND1, XPO1, NSMAF, UCK2, NUP54, NOL8, AIMP1, DNMT3B, CBFB, ENO1, POLR1A, SRSF3, PRMT3, GGH, EVL, MRPL42,
MSH6, LRPPRC, TUBB, PAK1IP1, DDX46, USP39, BRIX1, RXYLT1, NOC3L, SNRPE, CCT4, SYNE2, NUP37, MRPL3, LSM3, MCMBP, CDK6, SET, LAS1L, DSN1, POLE3, ABHD10, SH3D19, ARL6IP1, FXN,
GEMIN2, LSM7, GAR1, KIF20B, NUCKS1, NDUFAF4, NPM1, IMP4, GUF1, NPM3, PSAT1, AUNIP, ZNF83, IPO5, TMEM248, SSBP1, FAF1, POLR3K, SAV1, NUDT21, PALS2, SHMT1, KIAA0586, HNRNPM, PPID,
HMGN4, TUBGCP3, PRMT1, PAGR1, TMX1, MRPL58, CHAF1A, MPHOSPH9, MTFR1, NPC2, HNRNPAB, NUP133, TMED10, SLC1A3, SPTLC1, LYSET, FANCC, FKBP5, PRMT5, RPA3, WASHC4, RUVBL1, ANXA7, KDM1A, VDAC1,
HELLS, USP13, PUM2, DNAJC5, U2SURP, HNRNPA3, RFWD3, CCNE2, BID, EBNA1BP2, YWHAH, NUP107, MCUB, HPRT1, IMPDH2, ERLIN1, ARPC1A, SRPK1, CPSF6, TSC22D3, DAZAP1, CDC7, TBC1D1, OXCT1, RPP25,
PCMT1, BRD7, TRMT11, REPIN1, PRPF39, MDN1, DARS2, UGP2, KLHL7, SHMT2, SEMA4D, ZC3H4, THOC1, TMEM176B, DYNC1H1, CAPRIN1, HLTF, BLMH, MAP3K4, EML4, ZNF22, MOCS2, ZNF107, CKAP2, CTSG,
RMND1, NARS2, AHCTF1, NFYA, ANKRD17, GART, DDX18, NCBP1, CBX5, TAC4, CDK7, HNRNPDL, MDC1, CSRP2, RIOX1, DCPS, SLC25A10, NUP155, SNX5, ELOVL2, XRCC5, SLC2A4RG, ACYP1, PCF11, MRPL16,
UNG, MEX3D, KIF2C, TMEM255A, MRS2, FANCG, ASNS, IMPA2, ALG9, TMEM33, PA2G4, GPN3, DNM1, NSD2, ARHGDIB, BOP1, GRID1, TOMM70, PXMP2, POT1, PPP2R5D, PPP1R14B, POLR3G, RPP30, RBBP4,
APOBEC3A_B, NME4, BMAL2, JPT1, EXOC5, XPOT, DCXR, ELANE, AGO2, HDDC2, CEP43, MRPL15, MT1X, MTARC1, APEX1, SMARCC1, CCDC59, PTBP1, UBAC1, GTF2A2, EIF4A3, SULT1E1, ARL5A, FXYD5, TIMELESS,
LRP8, ZNF143, ISOC2, SYNCRIP, BAZ1A, RAB27A, ASF1A, PRPF4, SEH1L, LRRC17, PMP2, CHORDC1, CALU, RIOX2, HILPDA, TCOF1, IFRD2, PRKCB, CISD1, RAD54B, TRIM27, QRSL1, DSG2, AGPAT5, ALG6,
SSB, NUP160, HNRNPL, HSPA14, TUBA1C, SRSF1, MLLT10, USP14, BDH1, TUBG1, DCP2, DNAAF2, MBNL1, PSMD8, AFG3L2, SYPL1, TUBA1B, EP400, GALP, NASP, COMMD10, CACYBP, LPGAT1, SNRNP40, BATF3,
DIRAS3, TM9SF3, SRP72, TXNDC5, GNAQ, RBM25, PCBP1, GGCT, ARHGEF6, POGK, WDR76, DNAJC2, AGPS, HMGN2, MGP, HOXC6, BUB3, MTIF2, MAT2B, RBBP8, NUP62, PTDSS1, PAPOLA, KLF2, MRPL17,
NPR2, AP2S1, DDX10, CENPS-CORT, MRPS7, CCT6A, JADE1, GATM, RABEPK, RESF1, PRPF19, PSMD1, GTF2E2, TUBB4B, CTCF, UPF2, HLA-DRB4, PRIM1, TNNT1, DCTD, DHX29, NFYB, SDAD1, DDX50, RAN,
UBE3C, CLEC11A, ZBTB24, CEP83, MYO5C, HSP90AB1, PDCD2, UXS1, METTL4, SIVA1, SNRPA1, NUP98, SLC27A5, TNFAIP6, ING1, PNN, RAD54L, TJP2, CSE1L, JADE2, PHC2, GTF3C4, TMEM176A, RRP1B, ATG3,
FBXO17, LSM4, NUDT3, APIP, NUDT15, FAM3C, NHERF1, KIF22, G3BP1, HSPE1, CTDNEP1, NNT, HMGA1, LMNB2, NUDT1
